GPR87 knockdown 96h HA1E
Homo sapiens, Enrichr library L1000 Kinase and GPCR Perturbations

Set type: genes differentially expressed after knockdown, knockout, mutation or overexpression of the named gene
Resource: https://clue.io/

Up-regulated or higher (300):
AADAC ACAN ACTR3B ACTR8 ACYP2 ADAM18 ADAM23 ADAMTS6 ADPRH ADRA1A AGAP2 AGGF1 ALPL ANGEL1 ANGPT4 ARFIP1 ARHGEF12 ART4 ASMT ATP9B ATXN3 AVPR1A AXIN1 B3GALT1 BCL7A
BCOR BET1L BFSP2 BMP10 C11orf71 C5 CAB39L CACNA1G CBL CBLB CC2D1A CCDC22 CCDC28A CCNB1 CD80 CDC25C CDH18 CDH19 CDK17 CDK5R1 CDKL2 CDO1 CELA3A CNTLN COBLL1
COLEC10 COLEC11 COXFA4 CPA1 CPA2 CPM CRYBA2 CST8 CUL3 CYB5B DDX31 DEFB126 DIAPH3 DLGAP1 DOCK5 DSTYK E2F1 EDRF1 EEA1 EEF1G ENTPD5 EPCIP EPHB1 ERP44 ESRRA
ETAA1 EXO5 FAM13C FBXO38 FGF16 FGF21 FKRP FN1 FOXD3 FOXJ2 GABARAPL2 GABRR1 GART GBA3 GCG GDAP2 GHRHR GJA5 GML GPR50 GPR88 GRIK3 GUCA2A GVINP1 HERC2P3
HIF3A HILPDA HOOK1 HR44 HRH3 HTR1B HTR7P1 HUWE1 IAPP IFI30 IFNA1 IFNA2 IFNA6 IFNW1 IGKV1-5 IL17B INCENP INHA INHBA INSIG1 INVS ITGA2B ITGB1 ITIH3 KATNIP
KCNA2 KCNJ4 KCNK13 KDM4B KIAA1654 KIF4A KLHL28 KLHL4 KREMEN2 KRT12 LAMA3 LCN1 LCOR LCP1 LLGL1 LOC100130331 LOC100131532 LOC100506571 LOC441204 LOC730227 LRP12 LRRC23 LRRC37BP1 LRRN2 LSM12
MAGEC2 MAGOH MAP3K9 MAPKBP1 MAU2 MCF2 MCHR1 MEAK7 MGAT4A MIA2 MRPL22 MRPL39 MRPS15 MSH3 MT4 MTOR MYO7A N4BP3 NBR1 NDUFAF4 NFKB2 NFKBIE NLK NOVA2 NOX3
NPFF NPIPB3 NPVF NR0B2 NR5A1 NR6A1 NRDE2 NUBP1 NUDT7 OPN1SW OR10H2 OR6A2 ORC3 PACC1 PCDHB8 PCDHGC3 PCOLCE2 PDE6G PDGFB PECR PHAF1 PHLPP1 PIGO PITPNM3 PKIG
PLA2G15 PLA2R1 PLEKHG3 PMCH POLD4 PPARG PPFIA2 PPP2R5D PPP4R2 PRDM1 PRKCH PRMT7 PRSS50 PRX PSEN2 QSER1 RAB38 RAD51 RALYL RAPGEFL1 RASAL2 RBBP7 REG1CP RELA REXO4
RHBDL1 RNF122 RNF8 ROBO4 RORC RPL19 RPL7A RPS19 RPS4X RRS1 RUNX2 RUVBL1 RXRB SARDH SCUBE3 SDF2 SEC14L3 SEPTIN7 SHANK1 SHBG SKA1 SLC14A2 SLC16A7 SLC22A13 SLC25A30
SLC2A10 SLC38A12 SLC49A3 SLC5A5 SLCO1C1 SMAD6 SOS2 SOX14 SOX21 SPR SSRP1 SST SSX7 STARD8 SYNGR4 SYNJ1 TEKT2 TEX13B TEX28 TF TKFC TMEM143 TMEM53 TMEM8B TNNT2
TOMM70 TPST2 TRABD TRIM15 TRIM45 TRIP10 TRRAP TSPY1 UBR5 UGT2A3 USP6NL WDR55 WDR91 WIPF2 WNK1 WNT1 ZIC4 ZMIZ1 ZNF143 ZNF226 ZNF277 ZNF410 ZNF419 ZNF778 ZPR1P1

Down-regulated or lower (300):
CLDN18, CUL5, TMPO, RBP3, MAP6D1, PHLDB1, MRPS31, ALPI, SV2C, JPT2, TSSK1B, IQCC, APOL2, CAPN10, CPLANE2, KCNH4, INTS3, ASIC4, EIF4H, GAB2, RAC1, H1-6, ABCC9, MUC1, DNAAF8,
SEPTIN2, PPIEL, ARFGAP2, KRT84, AKR7A2, SOX18, LETM1, CUL9, LARGE1, TINF2, EIF5, SV2A, QARS, CNKSR1, RAMP3, TSPAN32, WFDC8, SEL1L, KANSL2, AK1, COX17, ZNF614, GSTCD, LDLR, LGALS13,
VPS13D, FABP2, ZNF33B, GOLGA8G, NIN, BABAM1, DPF2, HCG26, KLF6, MACF1, METTL3, C11orf21, MYC, ABI2, ENTREP3, CDH15, LAX1, UPF3A, MMP20, GDF2, FKBP9, RAMP2, MRPS2, LINC02249, H3-3B,
FLJ11710, EPB41L1, TRIM17, PACS1, RPS20, LOC79999, GPR65, DIO3, CDR2L, SIRT4, DNASE1L2, SEC31B, TEX41, FGF6, BEND5, CFAP410, CSF2, EVX1, ZBP1, METTL17, HDHD3, KRT75, MINK1, KIAA0319, SULF1,
EHMT2, SOX3, NRF1, SNX1, DDX24, UBOX5, PFKFB4, TLL2, SLC66A1, PKD2L1, POU6F1, CEND1, TBC1D10B, SRSF8, RBL1, GABRA6, SEMG1, MIA3, DBR1, KCNQ4, N4BP2L1, TRPC4AP, LOC100129250, SCARA3, RPS12,
LRP2BP, ZNF528, CHRNB2, AUTS2, LRAT, NPHP4, FOXN1, MYCL, RIC8A, TMEM212, SOX4, RSRC2, VENTX, EDA2R, THOC5, EFHC1, STOML2, CHRNA3, FOXP3, ATP13A1, SLC27A5, CRYBB2P1, CLCN4, SH2D1A, PRKAR1B,
ZAP70, ZNF358, RCOR3, RRM1, SEC31A, DROSHA, ATP2C1, TRIP13, NKG7, KLRG1, TMEM185B, GOLGA8H, C1QTNF3, RTN4, TDP1, DPAGT1, TP53AIP1, KRT33B, PAOX, SMARCAL1, MTMR2, MBL1P, VEZF1, NADK, WDR73,
NUDCD3, CALML4, COASY, DNAJC11, TAF12, MRPL4, GRM7, DPF1, TMEM63A, DOP1A, PIK3R3, RPS2, MCM7, TNFRSF13B, THAP11, TLR4, NECAP1, LOC646934, CYB5R3, STX16, WDFY3, GNAT3, TCTA, BMS1, SYF2,
MAPK13, PGGHG, ASAP3, CDC7, ZNF14, PPIA, MVB12B, TMA16, STAM, GMEB1, GNAT1, PPP1CB, TERF2IP, SPEF1, TSC22D2, BAIAP2, SAMD14, SGCB, CACNA1S, MAB21L1, LOC100131510, SYK, CRYGC, ERC2-IT1, PCDHGA9,
RSRP1, ATP9A, PLCB2, NEFH, PRR13, SYNC, PRSS12, SLC19A1, ZDHHC8BP, EPHB4, DST, GPR45, HUNK, ACHE, NDRG3, NXT1, FOXA2, ABCA12, ANAPC13, CYP2A13, PRKCI, IGLV6-57, NCOA2, IGHG1, CASR,
NRDC, RBM26, PGAP1, LOC100505650, SLC7A8, TP53TG5, ERGIC3, PTGER2, RPL30, ACAP1, CELF1, ELAVL3, EVC, KCNE1, TNFSF11, HRH2, LIMK2, ACAD10, PARG, SEMA3E, GP9, FLII, COX7A2L, RPL13A, CFLAR,
SLC35B1, CRYBA1, CCDC134, BTN3A1, PIERCE1, ADGRE3, TTLL3, ADRA2C, CDC25A, PIWIL1, APOBEC3G, ATG2A, IMPA2, ZNF79, NCOA4, STX12, THSD7A, ACAA1, DPEP2, ERG28, GPBP1L1, PGRMC1, DHDDS, RAX, TBC1D19
